DOT1L_DELETION_GDS4295_428_mouse_AF9 - Mixed Lineage Leukemia (MLL) cells - 7 days
Mus musculus (genes given as human orthologs), Harmonizome dataset GEO Signatures of Differentially Expressed Genes for Gene Perturbations

Study: GDS4295
Link: http://www.ncbi.nlm.nih.gov/geo/query/acc.cgi?acc=GDS4295
Set type: gene perturbation
Association: gene-gene associations by differential expression of gene A following perturbation of gene B
Measurement: gene expression by microarray

Increased expression (263):
A1CF, ABCA13, ABCC4, ABCG1, ABCG4, ACTN1, ADAMTS8, ADGRD1, ADTRP, AIF1, AK3, ALCAM, ALDH3A2, ALOX5, AMPD3, ANKRD33B, ANXA1, ARRB2, ASPRV1, ATP5F1A, ATP7A, B9D1, BCAT2, BOLA3, BST1,
C1QB, C3, C5AR1, CA14, CA4, CALML5, CAMP, CCN3, CD177, CD300LF, CDC42BPB, CDC6, CDH1, CDK17, CEACAM1, CHI3L1, CLDN15, CLEC4A, CLEC4F, CLEC5A, CLEC6A, CLU, CNKSR2, CNTN3, COQ10A,
CPA6, CPAP, CPEB2, CPVL, CRABP2, CREB5, CRISPLD2, CSN2, CXCL16, CYBB, CYP26A1, CYP26B1, CYP2S1, DCP2, DCUN1D5, DDX19B, DGAT1, DGAT2, DLX3, DNAJC7, DPH1, EGR1, ELMOD1, EPHB2, ERCC2,
ETS1, FAM209B, FBXW10, FCN1, FGR, FILIP1L, FN1, FOS, FOXP4, FPR2, GABRG1, GAL, GALNT14, GARIN5A, GFER, GNAQ, GNPDA1, GPAT3, GPR84, GRIK3, GRK5, GSTP1, GSX2, GTSF1L, H3C7,
HCAR2, HCK, HDC, HJV, HLA-DMB, HSD11B1, HVCN1, IFIT2, IL18, IL1R2, IL1RN, INHBA, IPCEF1, IZUMO1, JUN, KATNB1, KCND1, KITLG, KLF4, KLHL11, KPNA3, LAMA5, LARGE1, LATS2, LCN2,
LENG1, LIG4, LIN28A, LIPG, LMO7, LOX, LPL, LRG1, LRRN1, LSP1, LTF, LY75, MAP3K9, MAPK1IP1L, MARCKSL1, MBL2, MEGF9, MEI1, MET, MGAM, MIS12, MMAB, MMP2, MMP8, MRC1,
MRPS27, NANP, NARS1, NBAS, NDC80, NDUFB8, NEK11, NEK2, NEU2, NFX1, NIBAN1, NTRK2, NXPH1, OLFM4, P2RY13, P2RY6, PARD6B, PARL, PAX9, PCGF6, PCIF1, PCNP, PCP4, PENK, PGLYRP1,
PHLDA1, PILRB, PIWIL2, PLA2G12A, PLA2G4C, PLA2G7, PLAU, PLBD1, PLCB4, PLPPR5, PLXDC2, PM20D2, PPARG, PPFIA1, PROM1, PSMC3, PTGER2, PTGS1, RAB32, RAB3A, RAP1GAP2, RASGRF1, RASGRP4, RASL11B, RBP1,
RECK, REEP6, RFLNB, RGS6, RGS8, RHOU, RIN2, RNF144A, RPL10A, RPP21, RSU1, RUFY3, RYBP, S100A4, S100A6, SAMD9L, SEC22B, SFI1, SFRP4, SHTN1, SIPA1L2, SLC15A3, SLC16A14, SLC22A15, SLC25A38,
SLC27A3, SLC2A3, SLC40A1, SLCO4C1, SNRK, SORBS2, SOWAHB, ST8SIA3, ST8SIA6, SYNE1, SYT1, TAAR1, TACR3, TANC1, TBX2, TCP11L2, TGFBI, TMEM108, TMEM127, TMEM154, TMEM71, TMPRSS11D, TNK2, TUBE1, UACA,
UNCX, UPP1, USP10, VAMP5, VSIG1, WDFY4, WDR62, XRCC5, ZBTB2, ZCCHC18, ZNF143, ZNF704, ZSCAN2

Decreased expression (216):
ACAP2, ACCS, ADAM15, AFF3, AFG1L, AFM, AJAP1, ALDH1A2, ALDH1B1, ALDH1L2, ALPP, AMER3, API5, ARFGEF3, ARPC5, ATG4D, ATP23, ATP5MC1, BCL2, BEND3, BLCAP, BMP1, CACNA2D1, CALHM4, CBLB,
CCDC174, CCL3L3, CD40LG, CD7, CENPA, CEP43, CHD3, CLDN11, CLEC4G, CNOT10, CNTROB, COL19A1, COL1A2, COL6A3, COXFA4L2, CRIP1, CXCR6, CYP2B6, CYP2R1, DDB1, DEPDC1, DNAJC10, DNAJC16, DNAJC25, DOLK,
DOP1A, DTWD2, DYNLT5, EMG1, EPHA7, ERBIN, EYA1, F2R, F9, FANCL, FRMD5, FRMPD2, FRZB, GBP4, GBP6, GPATCH1, HARBI1, HDAC6, HOXA10, HOXA2, HOXA3, HOXA5, HOXA9, HOXB5, HPGD,
HSD17B1, HSD17B6, HSPB6, HTR2B, HTR4, HUS1, IFITM5, IKZF2, IL10, IL1RAPL2, IL2RA, IL31RA, IL33, INHA, IPO11, IRF8, ITPRIPL1, KCND2, KCNG2, KCTD18, KIF3A, KLHL14, KLHL2, LACTB, LEFTY2,
LHFPL6, LIPT2, LY86, MAP2K7, MBNL3, MED11, MED21, MEF2C, MFAP4, MIGA1, MMP16, MPHOSPH9, MPI, MS4A13, MTERF4, MUC13, MYLK, MYO7A, NDUFA13, NDUFV1, NEO1, NET1, NEUROD2, NGF, NKD1,
NLRC5, NPFF, NR4A3, NRK, NUCB1, ODF4, OR2S2, OTUD1, OXNAD1, P2RY14, PABPC4L, PAX7, PBX3, PCSK9, PDGFRA, PDPR, PECAM1, PHC1, PLXNA3, POLR3H, PPP1R14C, PPP1R7, PRDM9, PRDX4, PRKACA,
PRKCG, PROC, PRPSAP2, PRTG, PSMD7, PTX4, RAB11B, RAPGEFL1, RCE1, RNASE2, ROPN1, RPL15, RPS8, SCN3A, SCOC, SDC1, SDCBP2, SEC61G, SEPTIN3, SERPINA12, SESN1, SF3B2, SGIP1, SH3RF1, SHC1,
SINHCAF, SKIDA1, SLC39A7, SLC7A14, SPA17, SPEG, SPSB3, SRRM4, STING1, TERB1, TGFB2, THY1, TIFAB, TIGD2, TK2, TLR1, TMEM25, TMEM52, TMEM62, TOX, TRANK1, TRAPPC3, TRIB2, TRIM65, TTC12,
TTC21B, TTC27, TTLL7, TXNDC5, UGT3A1, USP8, WIF1, WNT11, WNT2, XIRP1, ZBTB44, ZFPM2, ZNF219, ZNF275, ZNF775, ZSCAN26
